Gene list: CRCGN016_MCF10A.TP53.M_24H:I11
Species: Homo sapiens
Database: Harmonizome dataset Carcinogenome Chemical Perturbation Carcinogenicity Signatures
Description: p-chloroaniline 33.43 um perturbation at 24 h in MCF10A.TP53.M (Carcinogenome)
Set type: small molecule perturbation
Association: gene-small molecule perturbation associations by differential expression of gene following small molecule perturbation
Measurement: gene expression by L1000 assay

Increased expression (1000):
ABHD6, COMP, PNKP, WDR91, TGFB3, CNRIP1, HAVCR1, AMDHD2, SLC37A4, ICAM1, CNPY3, SAMD14, TRIM9, KCTD5, CIAO3, PPOX, SCGN, CTNNAL1, IL3RA, NR3C1, TIAM1, TRPV4, AGR2, ZNF446, SART1,
HBA1, EDEM1, SULT1E1, CXCL2, CCS, SYN1, WIF1, ZNF586, AGBL2, UBQLN2, TRAF1, PKD1, SNAP25, SYTL3, WDR4, FUT5, ACADS, BCL7B, CYP2W1, OR10H1, USP5, HIVEP3, CD226, ANGPTL7, LCN1,
ABCA6, E2F2, SIPA1L1, HYI, PLCB3, KCNK7, TPSD1, APOBEC3F, TWSG1, VRTN, CCL17, CHAF1B, MYL3, SPAG4, CCP110, CASP2, BBS7, LGALS14, CCDC92, TBX2, BICRA, ADGRB1, GPER1, P3H3, ZNF107,
CCL1, RAB11FIP2, OLFM1, QSER1, EVC, LIPC, COL18A1, MAPT, APBA1, IQSEC3, PLA1A, HLA-DOA, BBS1, ARHGAP24, COPZ2, CAB39L, PRH1, MORN1, LILRA3, KCNQ4, SLC6A11, FBXO22, TMEM212, ADAM10, DCUN1D2,
WDHD1, ARSJ, DEF6, KANK3, PIGT, KCNH4, NEIL3, NME3, HLA-DRB3, TUBA4B, CDK5RAP2, ADGRE5, PTP4A3, HAAO, ADGRG2, F7, RARA, GPATCH3, PLEKHA4, CBL, ALX1, TNRC6B, CEP131, CDHR5, ADGRL1,
POMT2, STK10, GUCY2C, LIN7A, GPT, SLC12A7, FAM53B, IL18R1, PPARGC1A, P2RX3, KCNJ6, GRM2, USP7, SCARA3, LIME1, BLTP3B, EN2, RAPGEF1, HIPK2, BAHCC1, CCL27, LILRA4, FOXD2, OR1F1, GLCE,
MAN2B2, CTR9, NPIPB6, HLA-DRA, KDM5D, BRAF, WDR25, NADSYN1, HBB, EPN2, TADA2A, SCT, DNAH9, MSRA, ABCA3, LMF1, CRISPLD2, CLU, ELAVL2, EP400, VWA1, ELSPBP1, VPS33A, PTCRA, MAST2,
DGKG, USH1C, NDUFV2, ITGA10, EBF2, TRAIP, HLA-DRB1, APOLD1, FAM110B, TMSB4Y, POU3F1, SSBP2, LRIG3, EBI3, IHH, CACNG2, MYH7B, HEYL, VAV3, PCDHB12, TUBA8, EDDM3B, ASTN2, DUX4, RAD51D,
ARID4A, PWP2, MAP4, RAB40C, SIK2, GOSR1, TCP11L1, NPAT, UBR7, WDR76, GSTA3, SV2B, DNAAF3, ABCC8, HOOK1, MYH13, SEMA3A, GAS7, DHX57, POU3F4, SDK2, LSM14B, ADCYAP1R1, NOTCH3, PAPPA,
RIN3, PDCD1, BARX2, CCDC9, MUC7, CHRNA10, RNF31, NRF1, HAND2, KRT3, SUPT6H, HSDL2, DCTN1, KLHL36, SMIM44, CPOX, LRRC61, TLE3, ZNF671, DRC4, DEPDC5, DHDDS, RAB8B, SKA1, PKLR,
SPATA17, ITPKC, NEUROG1, ADRB3, TUBB2B, SIRT3, PRX, RCN3, AIRE, TSEN2, TFAP2B, PCDHB13, RNLS, FBXW7, CNTN6, COL5A3, LCE2B, IPCEF1, TET3, SUOX, PFKL, DDX51, DNAL4, DSG1, KCNAB3,
DCUN1D4, DNMT3B, GMIP, CENPO, NEFM, KITLG, NKX6-1, PGPEP1, ADAM7, ZNF273, SLC22A7, MEF2C, ZNF592, RFX7, CADM1, POLE, RCAN1, RHOT2, MKLN1, NBAS, ALPP, ANKRD17, PIERCE1, NEURL1, TRPM3,
KCNJ13, TSPO2, WDR62, NR0B1, JAKMIP2, DRC3, GALR2, CDK12, GGT5, PICK1, CLCN6, CKB, MRPL30, ZSCAN2, FGFR1, WWOX, IFT46, AFF3, GABRA6, TNFRSF1B, PFKFB4, SETD1B, CCDC177, DOK1, ASPA,
SIX6, POLDIP2, ZBTB24, ZNF711, TFF3, DLEC1, EXD3, IRAK4, REPS1, SPAG8, NR1I3, TNFRSF14, PTPN20, GJD3, RAB26, LTA, UGT2B17, FGG, CLBA1, ZNF226, KANSL3, POU4F2, NCOR2, ABCB1, CADPS2,
EPHA7, NGB, IL19, NEFL, TCTN1, OR51E2, TEDC2, KRT31, NDOR1, GSR, ANKMY1, FGFR3, TRIM32, GUCA1B, PRPF39, SLC25A12, LOC124907090, EP300, SFRP5, GFRA2, FXYD2, GRIN2C, HLCS, OPRL1, RAB31,
RCBTB1, MAPK8IP3, MATN1, HOXC10, UCP3, GRK1, SETBP1, TUBA3E, CHRD, ZBTB17, ATXN2, CALCA, RFX5, CHMP6, LPCAT3, B9D1, A4GALT, ALOX12B, BCL2L10, GDAP1L1, MYO19, TLE6, TNPO3, CDT1, TP53AIP1,
KCNK3, GAST, KCNA5, CRY2, GSTT2B, TLE2, IPO8, MX1, IREB2, DNAH3, EDN2, SDF2, CFAP74, ADRA2C, CLCN2, KCNA10, MCM9, DDHD2, ZNF227, KCNG2, HOXC5, CACNA1D, CYP26B1, PAX9, FRAS1,
PPIL2, DUS2, UNC119, EXOG, PCDHB6, LSM1, IL16, MCF2, ADGRD2, EHMT1, PPP1R17, SPINT4, MPPED1, NUDT6, ADGRG3, CRAT, LOC128966622, CTSO, GAL3ST4, GFER, MCM5, CYP4F2, IKZF4, RFX2, POLL,
POM121, INCENP, ELOVL4, TESC, OPA3, HIC2, IL36A, TMEM151B, RAG1, ARHGAP11A, PEX5, NOL10, BAG4, SLC1A6, TUT1, FGF20, LRRC19, LILRA2, KLF8, NCR1, FAM149A, ATP8B2, RGS11, IGHMBP2, CEP164,
CCDC30, SETD3, HECTD4, MEGF9, CRYBB3, GNG13, GRB10, PTGIR, GJA8, HDGFL3, ROGDI, AURKC, PTCD1, AGTR2, CALCB, ELP3, CCDC134, LPAR1, BGN, CEP97, CRISP1, COL6A2, FBXO11, TRPM4, TBX4,
MMP24, CDH20, SSX2, HLA-DPA1, GAB2, GALNT12, FOXP3, KCTD2, DNAH6, SLC6A13, CDK2AP1, FOXN1, PCDHGA3, THBS4, ALDH1A2, ANKRD34C, SELE, RPGR, SLC13A4, CHRNA3, TYR, ELOVL5, SLC17A1, CAMKMT, HOXA3,
NUDT18, GRM1, ZNF324B, RBMS3, LHX1, UGT2A3, NRIP2, PPP2R5D, GBA3, XRCC3, LOC124908558, SBNO1, SMARCE1, CFAP410, TBC1D19, RNF11, LGI2, EFNA4, CASZ1, SSTR5, E4F1, TBX5, CCDC85C, PER1, TAS2R13,
BMP4, SPTLC3, PMM1, DNMT3L, BCAT2, TAPBPL, ZNF816, PHTF2, SSH1, CTSZ, DNAJB2, RALGPS1, CEBPE, CHRNE, OVGP1, RFC5, APOA4, MIIP, IFT56, GPATCH8, PRKCE, TULP4, CEND1, INTS1, ACTR8,
COL5A1, WNT16, ITIH1, RREB1, FXYD1, IKZF2, ZMYM6, GABRA1, MATN4, LRRC37A3, CBARP, CFAP45, LFNG, SPATA2L, RASL12, HCFC1, WNT3, PLCL2, HIVEP2, CEP83, IL21, ERCC2, ZNF536, GATB, ACSM5,
HNF1B, ARFRP1, CACNA1A, GSTT4, UNC93A, SMIM8, SQOR, PAGE4, MEPE, NTM, MTNR1B, ROM1, UTY, SCAPER, POMT1, VPS39, ATP9B, DYNC2I1, CPNE7, DKK2, AMN, AP5Z1, CACNA1B, ASB4, SPTBN4,
ARAP1, CAMK2B, SLC26A1, L2HGDH, RBFA, DYNC2H1, HTR1F, ONECUT1, CPT1A, WRAP53, ALDH1A1, CEP250, FNDC3A, MATN2, GHRH, KDM4D, OR7A17, STK32B, LTBP4, OR52A1, EVPL, CUX1, NCAPH2, NEK9, ARL6IP4,
FCER2, HPX, SPSB3, GJA3, PDZK1, WFDC2, CEACAM4, PRDM5, TRMT61A, GALNT8, CYP4F12, LILRA1, CRHR2, FAM110A, ZBTB16, IL26, CTC1, SLC6A7, HERC6, STARD13, SPTBN2, NUP205, EMX2, LRRN2, DLX4,
FLG, CRISP3, SH2D3C, RBKS, KCND1, CARD14, CHRNG, ADAMTS6, PADI3, CLIP2, SFTPC, FBXO31, GFI1, OSBPL7, ADAM11, SLC30A10, PRRG3, ARAP2, CEP72, H2BC6, ATG14, CFAP69, ART4, GSTM5, NCR2,
FETUB, ANKRD12, DDX3Y, CYREN, SSX3, LEF1, LORICRIN, GABRG2, RPAP2, NPFFR1, GRIK5, TRAPPC9, ABHD14A, EIF1AY, BCAN, SZT2, SARM1, GH1, GRM4, GJC2, NSD3, PSORS1C2, ANK1, MTA2, SYT1,
ADAMTS7, GAN, TNFAIP6, DENND4A, KCTD17, STMN3, TAF15, PIGZ, CHRM4, TRAPPC10, LOC107987479, ABCC2, CBY1, CD1B, CRYBB2, CLDN11, HKDC1, CDSN, LTC4S, ATP1A3, ZFR2, CTRC, FHL5, EPB41L5, TMPRSS15,
CCDC28B, LRRC32, ACSBG1, ZFY, GPR162, MELTF, TELO2, DCAKD, LOC102724560, GLRA2, INPP5J, MEGF8, SLC17A7, FOCAD, SLC12A4, PROP1, BIRC7, AMACR, SMARCC1, UST, APBB1IP, HOXC13, RELN, MYO3A, MAP1LC3C,
FBXO24, SNN, GRIA2, PAQR4, PDK4, SLC25A10, SUV39H2, EPHX2, BAHD1, GRTP1, MVK, PDE6A, DAO, MYO18A, SH3PXD2A, LRRTM2, ZNF221, UBOX5, LGSN, AHCYL2, CD248, TMA16, YJU2B, CHD4, PGGHG,
ECI1, KRTAP2-3, NRXN1, SPATA31A3, RTEL1, FLRT3, AP4S1, ALPG, PPCDC, TUBGCP5, STAT2, POT1, S1PR2, MOK, NOL3, SERPINA6, KPLCE, GP6, ZNF212, CNGA1, CLCN5, GPR3, BMP3, POU6F1, GTF3C5,
FBXL8, TSHB, HPR, SART3, SAP130, BTNL2, THAP3, AMHR2, FAAP24, ZNF141, PDE7B, DPF3, PIAS1, TRMT9B, SLC9A3, ARHGAP4, MIMS2, CPLANE2, TEC, CNTN1, MAPK4, COQ8B, PRKCQ, SLC22A2, KCTD11,
FABP6, CRH, TNN, MGP, UVRAG, HIP1R, LYRM9, TRIM10, ATP10D, CHURC1-FNTB, ST8SIA4, IL36R, REC8, KCNJ12, CBFA2T3, ABCC4, GPR132, TMEM143, CCN2, DYRK1B, TRPC3, HTR3A, EYA3, ODAD2, PAX7,
CDH22, CADM4, APOL5, C1QTNF1, MAP2K6, NKX2-8, NEK1, ACAN, ESR1, DNAAF8, CLSTN3, KDM5A, TREX2, NAXD, CD244, CD80, FRG1, KHK, HNF1A, THRA, ALDH2, SSTR1, BFSP2, TRMO, RHOB,
HYAL4, PCDHGC3, CLASP1, RGSL1, UBTF, PCDHB3, ADRA1D, DPP6, PPP2R1B, TUBG2, SMR3B, ACAA1, RPH3A, UTS2, MARK3, FBLN1, EPOR, PARP3, FIP1L1, DHX58, SLC7A2, TRRAP, NT5DC3, ITIH4, SSX4B,
POU2F1, FMOD, ABCG4, BLK, FAM246A, COLQ, ARFGAP1, DNAH7, DRD4, IFFO1, TLX1, SRR, ZMYND10, OBP2A, CRTC1, FRK, SSTR2, NTSR1, NAPG, LOC124906741, EFR3B, INPP4A, CPLX2, INSL4, NHLRC1,
SLIT2, NTNG2, VCPIP1, TMEM101, NIPSNAP2, RSPH10B2, TTC39A, CDKL2, ZNF428, TMEM135, HMGCS2, KANK2, CLXN, ZBTB32, CNN3, ZBTB14, CA3, PSPN, ASIC4, GABRD, HAP1, GINS3, SIGLEC8, HPN, NPPB,
SCMH1, GUCA2A, CTSA, PCDHGB6, BRF1, NAA11, ENPEP, XYLB, PTGER1, NRCAM, ZNF217, HMHB1, MPHOSPH9, CCDC170, TSR3, B4GALNT1, B3GAT3, OLFML2B, ITGAX, PRH1-TAS2R14, ADD1, PYCR3, SIAH1, ASMTL, KIAA0513

Decreased expression (485):
CCNB1, KRT14, NSDHL, VDAC1, TEX10, KHDC4, TSPAN4, C1QBP, FASTKD5, TUBB6, PTTG1, ZDHHC6, GTPBP8, COG7, UFM1, ENOPH1, NPDC1, DSG2, POLR2I, MSMO1, S100A8, PUF60, VIM, IARS2, SGK1,
TUBA4A, CDC25B, MRPS16, BAG3, GDF15, COTL1, TARBP1, ITGAE, TNIP1, ADI1, ACOT9, MAPK13, IGFBP7, RPIA, ANXA2, DNAJA3, LAP3, ISOC1, DNM1L, HAT1, NOP10, HSPA8, EMC6, CCNB2, CAB39,
UQCR10, VBP1, UBA2, LOC127933115, CIAO2B, TTC13, SLC35F2, PLK1, UBFD1, HEXB, DHRS7, POMP, KARS1, GABRP, MPHOSPH8, TOM1L1, ESRP2, TXNDC9, TMEM265, TRAPPC3, GABRE, IL13RA2, CIAPIN1, AVPI1, TIMM10,
CDK4, ACP5, AIMP2, DENND1B, SAP30L, PLAT, PSMD6, TOMM20, UBXN8, DKC1, SOWAHC, ANXA3, ASAP2, VAT1, PSMB7, UCHL3, POLR3E, ZNF232, ZC3H12A, EXOSC8, IFRD2, LOC124905557, LGR4, BCAP31, ATP6V1G1,
LZTS3, MT2A, BASP1, HSPA5, AMZ2, S100A14, MCTS1, LYRM2, CLTB, PPA1, RNF139, SDCBP, PRKRA, NME1, B3GNT3, RPF1, GGPS1, BFAR, CRK, RNF130, PRDX4, TMA7, TBCE, KIF20A, PPP1R11,
KIZ, AKR7A2, FXYD3, GOLGA8A, MTX2, MRTO4, TMEM184B, CDC45, LYPLA1, CETN2, LRRC8E, PROM1, PUDP, IL17RA, NTAQ1, GNAS, ENC1, TEAD4, MAP2K1, FXN, MRPL4, RFK, NDFIP1, TRIM37, PLCXD1,
GTF3A, WWC1, AOX1, RARS1, PHLDA2, VAMP7, SLC17A9, TSTD1, HINT1, MS4A4A, ARPC5, PSMA5, ZNF165, ADH5, TTC19, OSBPL10, ARPP19, P2RY2, SMARCAL1, PLPP2, CTSC, PTS, GRHL2, EPB41L4B, HMGN4,
LAMB3, NXT1, MMADHC, MISP, MSN, DENND10, VMP1, VAMP8, ASDURF, EIPR1, SPDL1, NME7, CTSB, TUBD1, FBP1, PSMD14, C2CD5, G3BP1, S100P, MPHOSPH6, SPHK1, AQP5, PDCD10, AKIP1, DDA1,
RAD17, KRT5, NDUFB4, COIL, MGAT4A, TOR4A, NAA16, PAM16, FMR1, EIF2S3, BRCC3, CMC2, NUDT15, PLEKHB1, PSMA4, CALM2, RBMS1, CTNND1, AK6, GDI1, NXN, TMEM187, XPNPEP1, SLC29A3, DERL1,
RNF44, LAPTM4B, NTHL1, CD58, ACSL3, EIF3H, PIGP, FZD6, PNO1, AMIGO2, ZNF706, CDK8, STOML2, WWC3, TLK2, TIMCC, NBPF3, TAF9, WDR26, SLC25A24, TBCB, AMOTL2, SSB, ATRAID, TMEM147,
GNG10, TMEM164, KCMF1, SSR4, RPP30, MRPS15, CLDN7, GYG1, UGP2, ZNF354A, RPS6KB1, SLC31A1, IRAK1, ITGAV, DDX50, LCN2, MKKS, SCRIB, CD3D, TMEM258, ZNF593, NANS, NAE1, OSTM1, PSMA1,
TNFSF10, FNBP4, UTP6, MRPL3, GEMIN6, P2RX5, HSPBAP1, SLC6A14, ZNF146, PDIA6, JOSD1, TKT, ATP6V1B1, FKBP1C, SUGCT, ACTN1, MAGI1, HSPH1, TMBIM1, F8A2, MORC4, UNC50, KPNA2, SEM1, HACD2,
NPM1, RPP40, VANGL1, RPN2, LPAR6, PABPC1, HAUS7, ATP5MC3, EIF3I, ALG5, GLRX2, SPRY2, HOMER3, ISG20L2, SDAD1, ATIC, CENPA, TDRD7, FTSJ1, MPV17, UBA1, YARS2, LAMTOR5, SNRPC, TRMT2B,
MTCH2, KRT7, CNOT7, SH3GLB1, INAVA, SLC20A1, ZC3H15, MACROH2A1, SCYL3, BOLA2B, IL17RB, TRMT112, MYCBP2, METTL9, UCK2, UAP1L1, FOS, TFB2M, EIF3CL, LMAN2L, ARPC2, ATP1B1, KRT6B, ITGA6, MS4A6A,
FNBP1L, NAA10, COX10, MANF, TFRC, GZMK, IL1RAP, ERBIN, SMYD2, ADRA2A, AAMP, LPIN1, IMPA1, PDPN, SAA2, LCMT1, ATP6AP1, SCD, MTRR, NCKAP1, ARRB2, SLC35E2B, USP9X, FCGR1A, MITF,
TMEM230, NECAP2, GABARAPL2, ZRSR2, ESRP1, RNF187, KRT81, SH3YL1, LDHA, MST1R, APPBP2, ENY2, HSBP1, OSBPL11, RABEPK, CDH15, ATAD2, ADAMDEC1, IKBKG, KRT6A, CMC4, RAD51C, SLC25A32, RPL38, KRT17,
NDST1, TSNAX, ATP6V0E1, NVL, OPTN, CEL, GINS1, UBE2NL, PRSS8, PPP2R5A, DDX47, CANT1, ICAM4, ECT2, CTSW, C1GALT1C1, RBM42, PODXL, SHROOM2, GPD1L, PPM1D, LAD1, PLEKHB2, PTK2, SARS1,
CNBP, PPP6C, MOSPD1, TMEM63A, TRIAP1, REEP5, SIGLEC1, TNPO1, ARMC6, SUPT4H1, STARD7, EOGT, LDLR, PIM2, CALML5, PUM3, ACOT13, RYR1, DHX32, FAM171A1, AHR, SLC25A6, RAB32, CCDC51, APOO,
KANSL1, ATP5PB, GNL3, ATP6V1H, FN1, PEA15, RAB5IF, PSTPIP2, TGM4, TRIM39-RPP21, TM4SF1, DNAJC3, DNASE2, RIN2, NSG1, SLC35A5, MRPL16, CCT4, CEBPB, RBM34, RSRC1, CTSV, TMEM268, KPNB1, RIOX2,
CCL8, SCML1, H2AZ1, PSMC3, ELL2, MTRF1, TMX2, MTMR11, FUT3, COL9A2
